CFHR1
Homo sapiens, Harmonizome dataset LINCS L1000 CMAP CRISPR Knockout Consensus Signatures

complement factor H-related 1. This gene encodes a secreted protein belonging to the complement factor H protein family. It binds to Pseudomonas aeruginosa elongation factor Tuf together with plasminogen, which is proteolytically activated. It is proposed that Tuf acts as a virulence factor by acquiring host proteins to the pathogen surface, controlling complement, and facilitating tissue invasion. Mutations in this gene are associated with an increased risk of atypical hemolytic-uremic syndrome. [provided by RefSeq, Oct 2009] (NCBI Entrez Gene Database, 3078)

Link: https://ncbi.nlm.nih.gov/gene/3078
Set type: gene perturbation
Association: gene-gene associations by differential expression of gene A following perturbation of gene B
Measurement: gene expression by L1000 assay

Increased expression (250):
RPS4Y1 CDC20 IGFBP5 PLK1 TFF1 CXCL12 C7 ARG2 PLN OLFM4 PDGFRA HEPH BMP4 NFATC3 ENPP2 PLAT AKR7A2 SPINK1 DES DCXR IDH2 NID1 UBE2S FABP1 EEF1A2
IGF1 CCNF MDK LPCAT1 DEFA5 RNF144A NR2F2 SMTN PCSK1N PTGIS ISYNA1 MGP COL14A1 DNASE1L3 PCP4 DACH1 KANK2 MYH11 TLCD3A ALDH1A2 NEFH PNMA1 PRKDC AGR2 GREB1
CDCA4 SFRP1 CHGB AKR7A3 SLIT2 CHKB GNAI1 GTSE1 HOXC6 DEFA6 PCGF2 FADS1 CYP1B1 GLB1L2 H2AX PBX3 TSPAN8 FBXO21 EIF1AY TRIM28 CFH ALDOB SRPX NHS PDLIM3
CDH1 LY6E TXLNA REG3A KDM5D CHN2 GAS1 BRCA1 PEG3 ACAA2 FGFR1 DPYSL3 CTDSPL MSANTD2 CXCL14 STAT3 TFF3 PCCA CLCA1 CCL21 TACC1 HYOU1 RAPSN MX1 SPAG5
NR2F1 ATP5F1D TSPYL5 HS2ST1 IL1R1 PRKCB PDZRN3 CADPS2 RGS5 PIMREG AGTR1 PRKACB C14orf132 SCAND1 GNA11 TRIB2 FLNA NPTX2 CYFIP2 DEGS1 GSTM3 DPYSL2 PTGER3 EMILIN1 ADO
PRDX2 DHRS11 TPPP3 CDC42EP3 ARID4A NFASC PTPRN2 DMBT1 ACAT2 COL4A3 CPVL ZCCHC24 ATP1A1 DLGAP5 TMEM131 PAPSS2 HADHA SLC37A4 FOXM1 TRAPPC4 P4HB ABHD2 TMX4 HMGB3 CARM1
KIF20A ATMIN PFKL C2CD5 GPD1L NPY1R LTBP4 ANXA6 ACTG2 DPT LGR4 FXYD6 BIRC5 BST2 BSCL2 CTBP2 CPT1A OLFM1 ELOVL6 NLGN4X CHEK2 PROM1 NCAPD3 FBLN1 REG1B
CHRDL1 CDC42EP4 GOLM1 ICMT CRISPLD2 CTR9 HLA-DPA1 LIG1 STON1 PLLP HELLS AKAP7 LMNB2 KMT2A AGPAT5 MUC2 ARHGAP6 NBL1 SUCLG2 NDNF NES LGALS3BP TBL1X NBEA ADGRA2
PTGER4 CDKN1B ZCCHC14 CASP10 TUBA1A MAP2K6 SLC16A5 CDC25B UNG DDHD2 ISG15 SLC24A3 SETBP1 EPHA3 NT5DC2 GNAL MYH10 RUVBL1 TMT1A DLK1 ATP8A1 CEACAM5 SELENOP MFAP4 OGN
LTBP2 FASN ASRGL1 PBLD NTS VARS1 NDC80 USP22 DHCR24 ADGRF5 CHFR TM7SF2 PCSK1 PTK2 THYN1 DIXDC1 THAP11 DPYD GINS2 KIF14 PPP3CA RARRES1 MYCL AOC3 PTOV1

Decreased expression (250):
S100A8, S100A9, KRT14, CSTA, S100A2, KRT6A, KRT5, ANXA1, SERPINB2, LTF, KRT17, EMP1, SLPI, PI3, HMOX1, SPRR1B, CD9, IL1RN, ATF3, TM4SF1, XIC, ADM, DNAJA3, CXCL10, CHI3L1,
KRT6B, ABLIM1, CRYAB, TACSTD2, RGCC, ALOX5AP, S100A7, DSP, KRT7, PEA15, CXCL8, SCEL, KRT16, CD59, SPRR3, KRT15, SPRR1A, PERP, MAL, FN1, SOD2, CDKN1A, S100A12, SPRR2B, GPRC5A,
RELB, SERPINB5, GJA1, HSPB1, CCL20, MMP9, CX3CR1, KLK10, ISG20, ADAM10, SFN, RFTN1, FOLR1, CD163, AUTS2, TNFRSF12A, KRT13, CD55, PLAUR, IKBKE, GLUL, CYBB, GLRX, SERPINB1, KRT23,
SLC1A3, SAT1, KLF9, FABP5, CA2, CLEC5A, LCP1, STXBP2, REEP5, BAALC, CYB5A, APOBEC3A, ITGA6, EGR1, HP, MAP7, CHI3L2, DYNLT1, MET, DUSP14, DSG3, KLF2, CXCL5, H2AC6, FBN2,
SCGB2A2, TAGLN2, H2BC12, RASGRP1, PLBD1, CST7, TNFAIP3, COMMD3, S100A10, GPX1, STC2, MNDA, ITGAM, TSC22D1, FPR1, PGGHG, HTRA1, NCF2, FTH1, MAP3K7CL, HSPA6, NRN1, ADA, ASNS, RIT1,
TRIM29, ALOX5, S100A14, APOC1, DRC9, GABRP, S100A11, DEPP1, EZR, ANXA2P2, ZBED2, IL32, TPM4, OLFML2A, DHRS2, TMEM45A, EIF2S3, LEF1, LAMC2, PMAIP1, LY6D, CD34, POLR2D, OLR1, SSBP2,
NEAT1, LAMB3, MRPL18, OGFRL1, CLIC4, TMBIM1, NNMT, VSIG4, ATP6V1C1, CRCT1, SPP1, ARHGEF2, RGS20, ELL2, LCK, NSA2, MSR1, FABP4, EREG, CXCL11, ITPKB, NUPR1, YPEL5, BBOX1, FOXD1,
PILRB, ATP6V1F, TRIM16, NAMPT, DAD1, MYO1B, S100P, TNFAIP2, GPSM3, TMPRSS11E, SLC15A2, FCN1, YBX3, PTK2B, INPP1, ALDH7A1, ARF3, GOLT1B, SELL, ACOT13, ETHE1, CD69, RBM34, PPL, BIRC3,
LYPD3, LOX, SERPINA3, ATP6V1E1, UGT2B28, MARCHF6, GFAP, TIPARP, TLR2, CREM, CTTN, TUBB2A, SLC31A2, HSPB8, FCER1G, TSPAN31, RHCG, DCTN6, RHOB, CNTN1, C5AR1, CD14, NFKBIA, IL7R, MT1M,
CEACAM6, LHFPL2, PSG5, PSMD10, BHLHE41, PSMF1, MICAL2, NMD3, LAMTOR5, CTSV, MMP1, SNX3, FOSL1, HINT1, S100B, PIP, MT1X, BIK, FXYD5, YWHAZ, GALNT7, DUSP10, RALA, PRDX1, ACOT9
